GSE76425_1_v_10_lenalidomide_human
Homo sapiens, Harmonizome dataset RummaGEO Drug Perturbation Signatures

mm control multiple myeloma cells disease state patients bone marrow vs pdlen7 mm 30 multiple myeloma cells disease state patients bone marrow (RummaGEO, )

Study: GSE76425
Link: https://rummageo.com/term-search?q=GSE76425
Set type: drug perturbation
Association: gene-drug perturbation associations by differential expression of gene following drug perturbation
Measurement: gene expression by RNA-seq

Increased expression (314):
CTSH, CSF2RA, MAPKAPK2, SCUBE3, MOGAT2, RAMP3, SIRPA, TMCC2, MS4A14, ARRDC2, BTN2A2, ALOX12B, ADAP1, FNDC5, ARHGEF10L, SGPP2, PKP2, KRT9, PLEK2, MUC3B, NFKBIE, PPM1H, DOK4, OR5A2, SLN,
APOBEC3G, PPP1R3G, TANK, SULT1A3, LRRTM4, UNC13C, ACHE, HLA-DRB4, IL18, KLRK1, FAM20A, PDILT, CACNA2D4, HAMP, KIR2DS2, FAM193B, HBA2, GABBR1, ADAP2, CCL18, TMEM74B, ABCC3, S1PR5, H2BC26, PDZK1IP1,
ZNF682, OTUB2, DGKE, NCALD, MAP3K8, DOK2, AHSP, TNNI2, TRPA1, NPIPB6, BAALC, SLC49A3, GARIN2, LY6D, PLA2G4B, MS4A4A, OASL, ZNF331, COL8A2, CAPN13, ARHGAP9, FGF9, SECTM1, PLEKHO1, OR2L13,
DPF3, SIPA1L2, MARK1, YBX2, DOK5, SEC31B, SLC35F4, FITM1, CPM, MUSTN1, TTC9, CR1L, SYCP2L, SCG3, RAB17, MICAL1, GPC4, CBLN3, H2BW2, SAPCD1, CCNL2, ZNF461, SAP25, KRTCAP3, JPH4,
STK38L, ARL9, CHKB, BEST1, REELD1, CAPRIN2, FCRL3, APOBEC2, LOXL3, LPAR6, NBPF10, THRSP, GALNT18, CXCL10, TRPV4, AGAP9, ACKR1, MYH4, AADACL2, RFTN1, JAKMIP2, OSCAR, EGFL8, NOTCH2NLB, ASGR1,
KLRC1, IFIT2, CNKSR1, KCNS1, TMEM169, RUNX2, RASSF4, HGD, KEL, GADD45G, NPIPB15, NPIPA8, GPR15LG, CSMD1, EDN2, TOR3A, TMEM86B, KRTAP5-11, GCNA, GRIK1, ADAMDEC1, PLAAT2, CLEC4A, NPIPA2, MSS51,
LRRC39, ITGAX, PURG, IRF6, RUNDC3A, ACSBG1, ARRB2, FOXB1, GSDMB, ST8SIA2, TRA2A, VCX3B, NME8, MYBPC2, COLGALT2, REM2, CEMP1, EYA1, NBPF19, ZP3, EMID1, IL36R, IFFO1, PEG10, LILRA6,
RAB24, EFEMP2, FOXD4L1, NBPF14, GYPB, TNFSF12-TNFSF13, POU3F1, C1orf167, ITIH4, TMEM178B, HBA1, TEPSIN, CBLN2, FAM78B, ACADVL, AGPAT4, PLSCR2, IKBKE, COL24A1, CLEC4G, CORO7-PAM16, SBDS, SCNN1G, ZNF727, ZNF692,
FCER1G, AGAP4, LNC-LBCS, DCAF8, KRT72, HCRT, CRTC2, GZMH, CPT1B, PRSS36, ANKZF1, BAIAP3, CDRT4, NFKB2, TNFSF13, SYTL5, M1AP, CD200R1, TPCN2, GNLY, LSMEM1, FATE1, SIGLEC1, APOL3, FSIP2,
DDIT4L, VPS9D1, DEFB4B, CLEC1A, AGER, MMP19, THBS3, MNX1, NRN1, HSF4, SPINK13, ABCA10, SLC11A1, IL17F, MYOM2, PKD1L3, TAGLN, RBM5, MAP6, WDR59, NPL, HSH2D, SCPEP1, SIGLEC9, CD7,
CCL5, SAXO2, SELENBP1, ADAMTS9, CRHBP, CLEC2D, CXorf65, AGXT, GPHRB, YY1AP1, PDE1A, RGS1, FHIP2B, SLC25A37, TEX14, SLC25A39, HERC6, P2RY10, LGALS13, FUT1, FRMD1, ASCL1, MGAT4C, RPS4Y2, AMY2B,
LILRB5, CSAD, SLX1B, ADAM8, OVGP1, ANKRD23, ANKRD30A, CXCL9, CXCL13, PRODH, MAF, TELO2, ADCY1, MATK, IL40, CDK5RAP3, ABHD12, TMEM139, FGF10, NR1H3, NPFF, VENTX, RUFY4, CELSR1, HBG1,
CYP4F12, EFCAB12, NUDT17, C1orf162, HCST, TRAK2, CGN, FAM209A, PHACTR3, CHIT1, IL34, CTRL, BGLAP, PDE1B

Decreased expression (330):
TOR1B, LSAMP, ASCC3, ERO1A, TRIQK, LARP1, HYAL2, ABCA1, TMEM184C, MOSPD2, CTSC, RBBP5, CCDC47, GNL3L, TMEM238, THUMPD3, COXFA4, TMEM209, LRRC8A, DARS2, TMEM245, SLC71A2, MBTPS2, PLAGL2, H2BC6,
SLC31A1, AVL9, DTWD1, SKIC3, MLEC, QNG1, TM9SF4, FBXW11, TCF12, EIF2AK4, LRP6, GPR107, CADPS2, SOX17, EXT2, PTTG1IP, SLC35C1, NTN1, NPAT, PRRC2A, CCDC169-SOHLH2, OSBP, OR10G4, PLIN4, HAUS2,
PLBD2, CDK12, HLTF, FRZB, CANX, OGDH, GCC2, TAOK1, GNPTAB, GPAM, NUDT12, CBL, UGGT1, PLPP3, SCAMP1, PRKAR1A, SBNO1, ATP13A3, ZBED3, PDCD7, RUNX1, AP3M1, RFT1, ZFP91, STK35,
KPNA6, SLC5A3, NPTN, KIAA1143, EGFL7, TMTC3, SFRP1, RGPD1, ATP11C, NUP205, PRPF8, GATA5, RNF111, SERPINA2, CLMN, GTF2H2C, RTL4, ZKSCAN1, PPP6R1, SMCR8, TMX1, CSTF2T, SAMD8, EFR3A, UBE3A,
FHIP1A, YIPF5, UBXN7, ASXL2, G3BP1, AFF4, CANT1, ACVR1, TMEM131, DPP8, SMC1A, G3BP2, TMEM106B, BIRC6, STUM, AP3B1, MACC1, MFAP3, LRRC58, UBE4A, SCAF1, HEY2, LMO4, RGS4, HOMER2,
TPGS1, CSNK1G3, EMC7, MED21, SLC16A7, POLR2M, SLC38A9, PHKA1, IFT57, ATP1A4, FAF2, HEATR5A, FAT1, PRSS55, TBX5, NOMO1, AP4E1, DHRS7, ANKRD7, AHCYL1, CNNM4, EIF4G1, HNRNPH2, MKLN1, LIN28A,
VKORC1L1, ZNF80, SREBF2, IRF2BP1, ACVR1B, KAT14, SMG8, ANKRD50, ZKSCAN8, EEF2, ZNF24, SLC39A3, DPYSL4, RDX, DLAT, ENTPD7, TMEM182, TLN1, ITGA6, POLR2A, AQR, MTREX, DCAF10, DMWD, ZMPSTE24,
CCDC92B, ENDOG, HSPA8, DCAF7, ZFYVE9, SLC12A2, CLPTM1, SFXN1, POM121C, SLC30A6, UNC13B, ABITRAM, LYRM7, SLC35F5, COG5, RPSA2, ATRN, ZNF322, HEXA, POGLUT3, NOMO3, SHQ1, TMED7, PIK3R4, C5orf24,
TMEM248, TCTN3, FNDC3B, NDST1, KCNG3, CDC50A, ZC3HAV1L, SPIN3, PTPRK, RNASE12, REPIN1, GGN, CYP51A1, IL6ST, ELFN1, TRUB1, FUT8, ERC1, CALU, BBX, RPS5, PGM1, ASB7, PHGDH, WNT5A,
CAB39, TAS2R3, SPNS1, ADAM9, RPL4, UBQLN1, BMPR2, TMEM109, RASSF9, TSTD2, LDLR, PIGK, GRB2, DDB1, IARS1, IGF2R, FEZF2, ETF1, SLC30A5, CCDC85B, ZSCAN23, LRBA, PRRC2B, ARHGAP5, MAB21L1,
SPTLC1, C6orf89, BTC, DOLK, CD164, MIGA1, HACD2, UBR1, SURF4, PRKDC, CCNT1, TTC33, FZD7, LAMP2, ICMT, C5orf22, TM9SF3, RC3H2, TEX2, ERAP1, POM121, SEMA5A, CHD4, KLHDC10, MBD4,
ZNF770, NOL4, DNAJC18, DSG2, TGFBR1, FBXL17, USP11, ZDHHC5, UGT8, SDF4, KIAA1191, USP46, HMG20A, LARS2, PMEPA1, CCDC87, PANK3, CARNMT1, ATP9A, PKN2, SLC39A6, GOLIM4, MAP2K1, PEX12, UBIAD1,
FBXL18, ITGAV, PDE12, MAGEC2, XPOT, CISH, EIF5, SRP54, PJA2, SMAD5, SLC39A9, TMEM192, PIK3R3, LMBR1, ABHD2, NAA35, ACOX1, SGPP1, USP22, USP8, CNIH1, EXD2, RAVER1, THG1L, ALKBH7,
LANCL1, MOCS1, GALNT1, HNRNPUL1, ATP6V1A
